# CPC014 A549 6H-BRD-U29336476-10.0

Organism: Homo sapiens
Source: Enrichr library LINCS L1000 Chem Pert
Set type: genes differentially expressed after treatment with a drug or compound
Resource: https://clue.io/

Up-regulated or higher (103):
ABI2, ACO2, ALG12, ALOX5AP, AQP4, ART3, ATN1, ATP6V0A2, BAIAP2, BEX4, BTF3P11, BZW1, C2CD2L, CAST, CBLL1, CCDC91, CCND2, CD80, CEP104, CLTA, CNOT8, COCH, CTSE, DBI, DICER1,
EDAR, EFCAB11, EI24, ETF1, EXT1, GYG2, HDC, HNRNPA3, HSP90B1, HSPH1, HUS1, ID4, IFI44L, IFT81, IGF1R, IGFALS, IGFBP1, IL22RA1, IMPG1, ISYNA1, ITCH, ITGA4, ITGA7, ITGB5, ITPR1,
JUN, KCNJ12, KERA, KIAA0509, LHFPL6, LPCAT4, LSM14A, MAP2K2, MEIS3P1, MELK, MT1G, MTMR7, MYLK, NBR1, NCR3, NOTCH1, NR0B1, NR0B2, NRXN2, OAZ2, ODR4, P4HA2, P4HTM, PARD3, PATJ,
PHC1, PIGF, POU3F2, PPFIBP2, PPIA, PPP6R1, PRNP, PRPF18, PTMA, PTPN22, SHTN1, SPICE1, ST8SIA3, SYNRG, TALDO1, TANC2, TCF12, TM9SF1, UBR7, ULK2, XK, ZNF783, ZNF79, ZNF821, ZNHIT2,
ZNHIT6, ZSCAN5A, ZSWIM1

Down-regulated or lower (71):
AASDHPPT, ACSF2, ACTR2, ADCY2, AGK, AGRN, AMPD1, ARHGAP25, ATP2A3, ATP2C1, ATP6V1D, B3GALT1, BAHCC1, BCL2, BIN1, BNC2, CACNG4, CACNG5, CALM1, CASP3, CCDC15, CD81, CD8B, CDH10, CDKN1C,
CHI3L1, CISD1, CLDN7, CLN3, CSN2, CTNS, DCAF6, DNAJC4, DRD1, EIF1B, EPS8, FAM120A, FAM149B1, GABRB1, GAPDH, GATA3, GINS2, GNA11, GTF2H4, GTF2IRD1, HEATR1, HEG1, IFNA2, ITGB3BP, JMJD6,
KCTD5, LINC00574, MCTP1, MST1R, MTCL1, NMT1, NPBWR2, NPC1, NRAS, PHKB, PMP22, PROS1, PRR15L, PTK2B, RECK, SH3BP5, SLC25A16, SLC5A6, TCERG1, TSPAN4, XBP1
